BRD-K41207293
Homo sapiens, Harmonizome dataset LINCS L1000 CMAP Chemical Perturbation Consensus Signatures

Set type: small molecule perturbation
Association: gene-small molecule associations by differential expression of gene following small molecule perturbation
Measurement: gene expression by L1000 assay

Increased expression (284):
IL3RA, ANKRD53, KRT12, LAMA3, C7, KCNK10, PLCXD1, INKA2, MAP1LC3C, KCNK2, MOB1A, EPO, CCL2, LRRC36, PIWIL2, PLA2G1B, PCYOX1, MAPK13, SLC6A11, EBF2, POU3F4, STAT3, TBXA2R, PNMT, AGER,
CRYBA4, KCNK3, PAPPA, RAN, ABCA8, CMA1, TRO, DIRAS3, TRH, TNS1, CYP2W1, FILIP1L, SERPINB13, OR3A2, RNF24, INSL5, TUBA3D, REM1, SEMA6B, CAV2, PLAGL1, EFNB1, PSMD7, SHB, DMC1,
ASIC4, ENPP2, CELP, PKD1L1-AS1, EXD3, SART3, F8, IL36RN, AQP8, KCNF1, GREM2, CLN8, PKLR, ZNF132, TNXB, OPA3, FAAP24, BDKRB1, KRT3, PHAF1, AKT1, SNAI1, ADIPOQ, TSLIG3A, NGF,
PDE6G, DOK4, HEG1, TUBA8, AKIRIN1, PTPRZ1, IL36G, SFPQ, THBS1, MSI1, ATP8B3, POLH, H2BC11, HBE1, SEMA3G, MROH7, RS1, ZNF493, RBPJL, ACIN1, VGLL1, ZSCAN9, TDRD1, DENND2D, DYM,
SRSF4, STEAP1B, PLIN1, AIPL1, ALS2CL, JAM2, SEC14L1P1, ADH1B, UXS1, IGF2-AS, LILRB5, DDX52, AOC3, CDK4, SCN5A, VIPR2, CDH11, MPDU1, ADAMTSL2, HNRNPC, KRT9, DDOST, LAMA2, MFAP4, DSPP,
GAP43, EPCAM, HNRNPAB, ALDH18A1, CYP21A2, NME8, MCM4, UBE2NL, PNMA3, SLC2A1, SLC30A10, ST3GAL1, CYP17A1, CAV1, SS18, WFDC8, TMEM165, HNRNPK, LDLR, INE1, AQP7, SLC50A1, BAHD1, STARD8, TNFSF14,
EIF5, GTF2H3, SRSF1, SERPINE1, DDX21, LYRM1, VSTM4, ATP1A1, ILF2, UBA2, PTK7, MS4A12, NUDT21, SLC1A5, ARTN, TAAR5, DCBLD2, WDR76, BPNT1, SNX5, OR2H2, MTERF3, MYH4, P4HA1, SLC7A6,
CRHR1, TBX4, TGM1, SMR3A, KMT2D, XIAP, TONSL, HUNK, DONSON, DRAM1, ACTR10, SPAG7, SLC16A8, POGLUT1, FBXO22, TH, BEND5, WDR77, PJA1, SYNE3, TFG, YY1, IL21R, NOVA2, PDGFB,
KMT5A, PDCD2, PTDSS1, TGM5, ITPRID2, RFWD3, TSPAN3, DAB2, APOBEC3C, CRYBB2, OLFML3, BAG5, ADAMTSL4, CCNJL, ZBED2, CFDP1, CHD9, OR10H1, TMX1, CDK12, UPK3B, AK2, DAD1, TOR1AIP1, RHO,
CCT5, S100A3, TLX2, VGLL3, TMEM230, C1RL, CAPZA1, NGFR, SAMD14, GDAP2, EIF2B2, ALOXE3, GCNT4, GFI1, UCK2, ZNF362, CD177, GIPR, CETP, ARMCX3, B9D2, POGK, MORN1, TIMM50, IBSP,
ST7L, ALOX12B, CRYGC, MYO7B, ADK, ELP3, ELAC1, C6orf15, UNG, STAP2, PPM1G, ZNF696, TSR1, KRT83, MUC1, OTUD7B, ZNF778, PDCD5, TWSG1, LPCAT3, GBE1, U2AF2, POTEKP, SMIM2, ZNF23,
CSDE1, RHOA, INSL3, GLTP, PHACTR2, NSUN6, GML, GJA8, CRYGB

Decreased expression (221):
HSP90B2P, ITGB5, STK25, CD14, MAFB, SCLY, ARHGEF5, CAPN10, DCT, APBA2, CCP110, PTEN, CASP1, PMEL, CCR1, USP3, SAMM50, HHIPL2, CBR1, SV2B, PLEKHA5, TBC1D12, GM2A, PPP1R7, RAB26,
BASP1, NAXD, NAMPT, APOBEC1, FARP2, SLC6A1, CCDC81, NSUN5, RNF19B, PARP12, ERBB4, NOX4, FCN1, FAHD2A, ENTPD1, DCLK1, STX1A, LHPP, BDH1, COBL, IRF6, TNFSF10, CD1D, SLC7A7, SYNGR1,
TBL1X, PPFIBP2, TPD52, RIPK4, DUSP4, CABYR, ECI1, CPVL, KATNIP, TBC1D1, BRINP1, HIP1R, SPON2, RTP4, SYNE1, KIAA0930, TBC1D8, QPCT, ATP5MF, SCO2, SIK3, THAP4, PEX1, SPOCK1, KYNU,
LYPD3, PCLO, PF4, PRKG2, XAF1, FAM184A, TMCO6, MGMT, FOXN2, CTNNBIP1, TFAP2A, KIAA0319, CHN2, CD163, NELL1, SLC16A6, UBL3, CBFA2T2, PPBP, SPSB3, PARN, PMM1, MTMR11, WDR19, TYR,
ZBTB17, GRM5, DYNC2H1, APBB3, CDK19, PDS5B, FHIT, SLC45A2, MBNL2, SLC66A2, SNAP91, MLANA, CD86, SETD2, IFT88, PILRA, ABCC5, PARP8, GPRC5C, SERHL2, EVI2A, NBL1, CEP72, ACTR3B, ASMTL,
MLPH, NME5, KLRB1, NUMA1, H3C1, PDK3, PIGQ, BCL7A, BRD3, SRPK2, ZHX2, PRKCZ, ZSCAN32, KIF5C, CUL3, CCDC7, CAMKK2, SNCA, ABCB6, MACROD1, NUP62, NOP53, E4F1, KIT, EPHA4,
GABRA1, SAT1, AOAH, SPEN, ULK2, GLB1L2, FRZB, SLC6A20, SRD5A1, CENPM, POLR1D, S100P, DEFA5, CD247, ZNF668, FSTL1, LST1, PKIG, TMEM158, RIGI, PPM1H, THUMPD1, LANCL1, LONRF3, ARHGAP26,
TAF6, PIK3C2G, PLXNC1, CEP162, DNAJC11, COG2, IL5RA, TULP3, ADCY2, RNF185, CASP5, CD1C, ZNF174, DOCK9, IFIT3, ZNF148, ZMIZ2, B3GAT3, OPLAH, VPS37C, C1orf115, PAX8, ABHD11, CCR2, SLC37A4,
YPEL1, PARD3, KBTBD11, HERC6, GLUD1, RPS6KA5, MCF2L, MYCL, HERC5, SCN2A, PICALM, CEP57, SHANK2, ZBED4, AIF1, NEIL1, CD3G, STS, CAMTA1, ING4, SOHLH2
